# CPC015 A549 24H-flucloxacillin sodium-10.0

Organism: Homo sapiens
Source: Enrichr library LINCS L1000 Chem Pert
Set type: genes differentially expressed after treatment with a drug or compound
Resource: https://clue.io/

Up-regulated or higher (37):
ANKRD36BP2, ZNF783, GATA3, PSMA7, EPHB2, OTOF, BCAT1, ATP5MG, CCNH, GABRP, ITGA6, ARPP19, IFNA2, CLN5, GABBR1, CIB2, GPRASP3, ZNF10, NYX, ASPN, CLCNKB, AP3S2, ZNHIT2, RAE1, ATXN7L1,
AK2, ATP6V0C, ZNHIT6, SHTN1, LOC100499177, ABL1, ZSCAN12, MBNL1, AOX1, DHRS12, ZNF79, ATXN3L

Down-regulated or lower (89):
COPS7B ZNF329 KDM6A DYRK1B RPA1 DAPK2 PRPF4 IL16 IDUA H4C6 CUL9 NSUN6 CXXC1 HNRNPH3 USP7 CDK19 DPT TADA3 KDM4B DCAF11 TLR5 ASB8 REEP4 SLC26A1 KDM4C
IL6ST FBXO9 IL17RC PHC1 HMOX1 BRCA2 KAT8 ALOX5AP EID1 CILP KCNA6 OR10J1 TAOK2 AP1S1 NMRK1 BTD JUN POLE2 KLHL20 WNT7A LIN7A KCND2 SMYD3 BIRC3 ATF1
COLGALT2 PLPBP PRKCI JMJD7 GRM2 NR3C1 HDC HLTF UBE3C WSB2 AFG3L2 NPEPL1 IL12A CMAS MTCL1 XK KCNJ16 CSF2RA PCNA KRT5 PRB1 HNRNPA3 ATP5F1D IPO9 KIR3DL1
RREB1 TMT1A OPRM1 TOP2A AFF1 ADARB1 ID4 B9D2 CLOCK IPO7 DAPK3 NR4A3 WASHC4 CASP2
